# AA-13-DN24_10uM

Organism: Homo sapiens
Source: Harmonizome dataset NIBR DRUG-seq U2OS MoA Box Gene Expression Profiles
Set type: drug perturbation
Association: gene-drug perturbation associations by differential expression of gene following drug perturbation
Measurement: gene expression by RNA-seq

Dose=10uM, Eliprodil, NMDA Antagonists targeting GRIN1 (Novartis, 60703)

Increased expression (1):
ATP6V0B

Decreased expression (1):
- HDAC6 (histone deacetylase 6)

Link: https://pubchem.ncbi.nlm.nih.gov/compound/60703
